Organism: Homo sapiens
Source: Harmonizome dataset CMAP Signatures of Differentially Expressed Genes for Small Molecules
Set type: small molecule perturbation
Association: gene-small molecule associations by differential expression of gene following small molecule perturbation
Measurement: gene expression by microarray

Increased expression (99):
- TUBB2B (tubulin beta 2B class IIb)
- GLRA3 (glycine receptor alpha 3)
- FLNC (filamin C)
- CCNJL (cyclin J like)
- BGN (biglycan)
- TRBC1 (T cell receptor beta constant 1)
- DGCR8 (DGCR8 microprocessor complex subunit)
- SLAMF8 (SLAM family member 8)
- SAPCD1 (suppressor APC domain containing 1)
- ODAD2 (outer dynein arm docking complex subunit 2)
- SLURP1 (secreted LY6/PLAUR domain containing 1)
- STK24 (serine/threonine kinase 24)
- KLK10 (kallikrein related peptidase 10)
- LILRB3 (leukocyte immunoglobulin like receptor B3)
- CACNA1I (calcium voltage-gated channel subunit alpha1 I)
- FNDC8 (fibronectin type III domain containing 8)
- EDNRB (endothelin receptor type B)
- SLC66A1 (solute carrier family 66 member 1)
- HFE (homeostatic iron regulator)
- N4BP3 (NEDD4 binding protein 3)
- SEMA3E (semaphorin 3E)
- ZNF440 (zinc finger protein 440)
- NOX5 (NADPH oxidase 5)
- POFUT1 (protein O-fucosyltransferase 1)
- PPIL2 (peptidylprolyl isomerase like 2)
- KIAA0040 (KIAA0040)
- IQCC (IQ motif containing C)
- ATXN3 (ataxin 3)
- KCNJ15 (potassium inwardly rectifying channel subfamily J member 15)
- THBD (thrombomodulin)
- TMEM242 (transmembrane protein 242)
- DAAM2 (dishevelled associated activator of morphogenesis 2)
- PROC (protein C, inactivator of coagulation factors Va and VIIIa)
- CES1 (carboxylesterase 1)
- RAB3B (RAB3B, member RAS oncogene family)
- KRT9 (keratin 9)
- PGGHG (protein-glucosylgalactosylhydroxylysine glucosidase)
- SMG7-AS1 (SMG7 antisense RNA 1)
- CD52 (CD52 molecule)
- SDC2 (syndecan 2)
- SLC1A2 (solute carrier family 1 member 2)
- CPN2 (carboxypeptidase N subunit 2)
- ARHGDIG (Rho GDP dissociation inhibitor gamma)
- EMILIN1 (elastin microfibril interfacer 1)
- ATP2B4 (ATPase plasma membrane Ca2+ transporting 4)
- ESRRG (estrogen related receptor gamma)
- ST3GAL2 (ST3 beta-galactoside alpha-2,3-sialyltransferase 2)
- TMPRSS6 (transmembrane serine protease 6)
- TSR3 (TSR3 ribosome maturation factor)
- MYEF2 (myelin expression factor 2)
- TRAPPC9 (trafficking protein particle complex subunit 9)
- ATP2A3 (ATPase sarcoplasmic/endoplasmic reticulum Ca2+ transporting 3)
- EPB41L1 (erythrocyte membrane protein band 4.1 like 1)
- CAVIN1 (caveolae associated protein 1)
- LST1 (leukocyte specific transcript 1)
- AKAP6 (A-kinase anchoring protein 6)
- IGHM (immunoglobulin heavy constant mu)
- DMPK (DM1 protein kinase)
- SFTPD (surfactant protein D)
- NUP214 (nucleoporin 214)
- MBD2 (methyl-CpG binding domain protein 2)
- CPQ (carboxypeptidase Q)
- LY9 (lymphocyte antigen 9)
- SORT1 (sortilin 1)
- UGT2B28 (UDP glucuronosyltransferase family 2 member B28)
- RPS6KA2 (ribosomal protein S6 kinase A2)
- ADCYAP1R1 (ADCYAP receptor type I)
- CEP41 (centrosomal protein 41)
- MSR1 (macrophage scavenger receptor 1)
- ECE1 (endothelin converting enzyme 1)
- PIPOX (pipecolic acid and sarcosine oxidase)
- ALOX5 (arachidonate 5-lipoxygenase)
- VPS53 (VPS53 subunit of GARP complex)
- ARID5A (AT-rich interaction domain 5A)
- LOC644450
- KRT85 (keratin 85)
- PIK3R5 (phosphoinositide-3-kinase regulatory subunit 5)
- SLC17A9 (solute carrier family 17 member 9)
- EGR2 (early growth response 2)
- SLAMF7 (SLAM family member 7)
- MYO7A (myosin VIIA)
- BIN2 (bridging integrator 2)
- AKAP8L (A-kinase anchoring protein 8 like)
- ACE2 (angiotensin converting enzyme 2)
- ACRV1 (acrosomal vesicle protein 1)
- CASP1 (caspase 1)
- LINC00216 (long independently transcribed non-coding RNA 216)
- NEURL1 (neuralized E3 ubiquitin protein ligase 1)
- FUT7 (fucosyltransferase 7)
- SPRR1B (small proline rich protein 1B)
- STAMBPL1 (STAM binding protein like 1)
- CTSE (cathepsin E)
- STAT5A (signal transducer and activator of transcription 5A)
- SDHAF3 (succinate dehydrogenase complex assembly factor 3)
- EBF2 (EBF transcription factor 2)
- EPYC (epiphycan)
- SHOX2 (SHOX homeobox 2)
- H2BC17 (H2B clustered histone 17)
- RASL12 (RAS like family 12)

Decreased expression (99):
- A4GALT (alpha 1,4-galactosyltransferase (P1PK blood group))
- ADGRE5 (adhesion G protein-coupled receptor E5)
- AFF4 (ALF transcription elongation factor 4)
- ALPK1 (alpha kinase 1)
- AP4M1 (adaptor related protein complex 4 subunit mu 1)
- APOD (apolipoprotein D)
- ASH1L (ASH1 like histone lysine methyltransferase)
- ATP7B (ATPase copper transporting beta)
- BCL7C (BAF chromatin remodeling complex subunit BCL7C)
- C11orf68 (chromosome 11 open reading frame 68)
- CALCOCO1 (calcium binding and coiled-coil domain 1)
- CAMKV (CaM kinase like vesicle associated)
- CCT6B (chaperonin containing TCP1 subunit 6B)
- CD302 (CD302 molecule)
- CDK3 (cyclin dependent kinase 3)
- CHRM3 (cholinergic receptor muscarinic 3)
- CRABP1 (cellular retinoic acid binding protein 1)
- CRY2 (cryptochrome circadian regulator 2)
- DCAF13 (DDB1 and CUL4 associated factor 13)
- DEAF1 (DEAF1 transcription factor)
- DNMT3A (DNA methyltransferase 3 alpha)
- DSE (dermatan sulfate epimerase)
- EFNA3 (ephrin A3)
- ELP6 (elongator acetyltransferase complex subunit 6)
- EXD3 (exonuclease 3'-5' domain containing 3)
- FBXL2 (F-box and leucine rich repeat protein 2)
- FBXO22 (F-box protein 22)
- FKBP5 (FKBP prolyl isomerase 5)
- FLT4 (fms related receptor tyrosine kinase 4)
- FMO4 (flavin containing dimethylaniline monoxygenase 4)
- GABPA (GA binding protein transcription factor subunit alpha)
- GAMT (guanidinoacetate N-methyltransferase)
- GMPR (guanosine monophosphate reductase)
- GNG7 (G protein subunit gamma 7)
- GPC4 (glypican 4)
- H2AC16 (H2A clustered histone 16)
- HOOK1 (hook microtubule tethering protein 1)
- HSD17B14 (hydroxysteroid 17-beta dehydrogenase 14)
- IL15RA (interleukin 15 receptor subunit alpha)
- INCENP (inner centromere protein)
- KBTBD11 (kelch repeat and BTB domain containing 11)
- KCNS1 (potassium voltage-gated channel modifier subfamily S member 1)
- KLF2 (KLF transcription factor 2)
- KRT13 (keratin 13)
- LLPH (LLP homolog, long-term synaptic facilitation factor)
- LOC257152
- LOC729164
- LPXN (leupaxin)
- LRRC49 (leucine rich repeat containing 49)
- LY6G5C (lymphocyte antigen 6 family member G5C)
- LZTFL1 (leucine zipper transcription factor like 1)
- MANBA (mannosidase beta)
- MAP3K2 (mitogen-activated protein kinase kinase kinase 2)
- MBNL3 (muscleblind like splicing regulator 3)
- MDM4 (MDM4 regulator of p53)
- MINDY3 (MINDY lysine 48 deubiquitinase 3)
- MMP15 (matrix metallopeptidase 15)
- MMP9 (matrix metallopeptidase 9)
- MTNAP1 (mitochondrial nucleoid associated protein 1)
- MXD3 (MAX dimerization protein 3)
- NDE1 (nudE neurodevelopment protein 1)
- NEAT1 (nuclear paraspeckle assembly transcript 1)
- NEK11 (NIMA related kinase 11)
- NFE2L3 (NFE2 like bZIP transcription factor 3)
- NPIPB3 (nuclear pore complex interacting protein family member B3)
- NT5E (5'-nucleotidase ecto)
- ONECUT2 (one cut homeobox 2)
- ORAI3 (ORAI calcium release-activated calcium modulator 3)
- OTUB2 (OTU deubiquitinase, ubiquitin aldehyde binding 2)
- PCDHA6 (protocadherin alpha 6)
- PHLPP1 (PH domain and leucine rich repeat protein phosphatase 1)
- PRR4 (proline rich 4)
- PTDSS2 (phosphatidylserine synthase 2)
- RANGRF (RAN guanine nucleotide release factor)
- RNF39 (ring finger protein 39)
- RPL23AP7 (ribosomal protein L23a pseudogene 7)
- SEMA4D (semaphorin 4D)
- SLC12A9 (solute carrier family 12 member 9)
- SLC35C1 (solute carrier family 35 member C1)
- SNAPC2 (small nuclear RNA activating complex polypeptide 2)
- ST3GAL5 (ST3 beta-galactoside alpha-2,3-sialyltransferase 5)
- STAG3L4 (STAG3 cohesin complex component like 4 (pseudogene))
- STX1A (syntaxin 1A)
- TCP10L3 (t-complex 10 like 3 (pseudogene))
- TMEM120B (transmembrane protein 120B)
- TMEM183A (transmembrane protein 183A)
- TMPRSS3 (transmembrane serine protease 3)
- TRIM45 (tripartite motif containing 45)
- TRMT9B (tRNA methyltransferase 9B (putative))
- UNC119 (unc-119 lipid binding chaperone)
- USP27X (ubiquitin specific peptidase 27 X-linked)
- VAV1 (vav guanine nucleotide exchange factor 1)
- VCPIP1 (valosin containing protein interacting protein 1)
- ZNF16 (zinc finger protein 16)
- ZNF266 (zinc finger protein 266)
- ZNF324 (zinc finger protein 324)
- ZNF34 (zinc finger protein 34)
- ZNF668 (zinc finger protein 668)
- ZNF701 (zinc finger protein 701)

Gene set: amodiaquine-3186
